# NS-3694

Organism: Homo sapiens
Source: Enrichr library LINCS L1000 Chem Pert Consensus Sigs
Set type: genes differentially expressed after treatment with a drug or compound
Resource: https://maayanlab.cloud/sigcom-lincs/#/Download

Up-regulated or higher (248):
PRSS3, CD81, PMEL, COLEC12, SNRPE, GPRC5B, WDR3, SLC26A3, IFI27, RCAN1, PRKD3, GMDS, CDKN2A, SPINK2, IGF2BP3, STUB1, HOXB7, FAM171A1, HOXC6, DCK, TSPAN8, MT1X, BAZ1A, SCARB2, SLC4A4,
RGS13, SORD, COL6A1, HMGA1, AP1S2, COPS7A, IARS2, SWAP70, CNN3, IFI6, NAV2, PDK4, UBE2E1, NUTF2, TMPRSS2, KLF4, UBE2S, EIF2S3, NMT2, COL9A3, FYB1, PRKCA, MAB21L2, GPX3, TSPO,
ALOX15B, NFIB, IFT57, MOAP1, MYBL1, MAFF, FOXG1, DHRS2, CYB561, CD83, APOLD1, FABP7, GSN, MAFB, ERLIN2, NEK2, BTBD3, NR2F1, MT1E, SORBS3, LDHB, G3BP1, CHEK2, ECI2, HNRNPL,
CST3, AXL, ARHGAP17, AOC1, CHPT1, CTSB, SPINK5, NRN1, SIRT3, SUCLG2, SUV39H1, TYRP1, RPIA, ACOT9, DUSP1, CREBL2, DCBLD2, CTNNB1, CASP2, MAGEB2, RELB, LGALS4, TMT1A, NAP1L1, ANPEP,
DLD, CDC20, CCR7, PAICS, ITGA6, NPTX1, SCG2, RPL36, CXCL14, SPATA6, IFIT1, AKR7A3, FSD1, VRK1, CD59, MRPL20, RNASET2, NR3C2, NTRK2, STEAP1, AMD1, MAD2L1, BEX1, EXOSC9, PRRX1,
R3HDM4, POLR2F, CDH2, MAGEA3, RBM3, NPC2, MT1HL1, AGPS, LEF1, ATP1B3, SOX10, ATP6V1D, TGFBR2, WEE1, VPS28, TFCP2L1, ELK3, SSBP1, TAF15, EXOSC4, LPXN, AQP8, FASTKD5, NOTCH2, PDLIM2,
DEFB1, SLC44A4, EIF5A, GLIPR1, CRIP1, EPN2, PLA2G10, GPC3, GPX1, PRSS1, MCOLN1, TMEM158, ERH, SLIRP, EPS8, ACP6, SLC25A1, NPY, SPOCK1, CMPK1, TLR4, LSM5, FUCA1, PTX3, AIDA,
MARCKS, IMPDH2, AFP, HNMT, PRR7, TFF3, RAB4A, MARCKSL1, TMEM243, ATP6V0E2, PTP4A1, ADGRE1, S100A10, GAS7, ANXA5, NAAA, AKR7A2, GALNT12, IL6ST, UBE2G2, GLDC, SRPX, PBK, SFRP1, MT1G,
EFHD2, BOP1, FAR2, ADD3, IL7R, LEFTY1, OAT, AKIRIN1, CD9, CCN1, DCT, FOXC1, PIGR, ODAM, IFI44, GAL, COTL1, GDF15, CGA, ARHGEF40, POSTN, CXCL8, MTCL1, SRRD, SGK1,
E2F2, LMO2, CDHR1, TAF10, EMP1, CPB1, IMPA1, CD36, TAGLN2, NME3, LRIG1, FABP5, LIMS1, PFKL, ALB, SGCB, APLP2, CDKN2C, YES1, ADAMTS1, MT2A, PHYH, LYN

Down-regulated or lower (244):
ABCC10 ACKR3 ACTA1 ACTC1 ADA2 ADCY9 ADGRL2 AHNAK2 AKR1C1 AKR1C2 ALDH3A1 ALOX5 AMIGO2 AMPD1 AMPH ANKRD6 AOPEP AP1M2 APBB2 AQP3 ARPP19 ASNS ASS1 ATP2A2 ATP2A3
AVEN BAG3 BGN BLNK C7 CA2 CA3 CADPS2 CALB1 CCNA1 CCND2 CD200 CD8A CELSR1 CERS2 CFB CHN2 CHODL CHST1 CHST15 CKM CLIC3 CNOT4 CNPY3 COBLL1
COL4A5 COMP COX7A1 CPA3 CRABP2 CREB3L2 CST7 CUX1 CYP4B1 CYP4F3 CYTIP DAPK1 DCHS1 DCN DDIT3 DDIT4 DENND1B DES DNAJB9 DOK5 DSP DTX4 ECM2 EFHD1 FGFBP1
FILIP1L FLNA FLRT3 FMOD FNDC3B FUT1 FXYD3 FXYD5 FXYD6 GATA6 GJA1 GNA15 GOT1 GPATCH8 GPI GPR87 GRK5 GSTA1 GYG1 HELZ HERC1 HERPUD1 HSPA13 HSPA5 HSPA6
ID4 IDH2 IFITM1 INTS6 IRS1 ITFG1 ITGA3 ITGB4 JCAD JMJD6 JUP KLHL41 KRT13 KRT19 KRT6A LMCD1 LTF MAMLD1 MAN2A1 MEIS2 MFAP3L MMP10 MMP9 MPO MYL1
MYL2 MYOT MYOZ1 MYRF MZB1 NARF NBAS NBEA NDNF NELL2 NFATC3 NHERF1 NKG7 NPIPB3 NRCAM NUP85 NXN OBSL1 OLFML2B OLFML3 OPTN OSBPL10 P3H2 PAFAH1B1 PAPSS2
PBX1 PBX3 PDGFC PDLIM3 PDLIM5 PEG3 PFKFB3 PGAM1 PKP4 PLEK PLEKHM1 PLXND1 PPL PPP1R3C PRG2 PRKCQ PRKD2 PRPF8 PTGIS PTPN13 PXDN PYCARD RALGDS RAP1GAP2 RCAN2
REEP1 RGS3 RHBDF2 S100A8 S100A9 S100P SCD SCRG1 SDC1 SEC16A SERPINB5 SERPING1 SERPINH1 SETBP1 SFRP4 SIK1 SLC2A1 SLC2A5 SLC7A5 SLC7A7 SLN SLPI SMPX SNAI2 SNCA
SPINT2 SPOCK2 SRC SST ST18 STAM STAR STK10 STK26 STOM SULF1 TACSTD2 TBCB TCEAL2 TDO2 TGM2 THBS2 TIMP1 TMCC1 TNIK TNNC1 TNNC2 TNNI1 TNNI2 TNNT1
TNS3 TPBG TPD52L1 TRIB1 TRIB3 TSC22D3 TSPAN7 TTN TUBA4A VAMP8 VEGFA WASL WDR7 WNT5A WT1 WWC3 YAP1 ZBED2 ZFPM2
